BE-36-XE09_0.1uM
Homo sapiens, Harmonizome dataset NIBR DRUG-seq U2OS MoA Box Gene Expression Profiles

Dose=0.1uM, 7-benzyl-5-morpholino-6,7,8,9-tetrahydro-3H-pyrazolo[3,4-c][2,7]naphthyridin-1-amine (Novartis, 3288900)

Link: https://pubchem.ncbi.nlm.nih.gov/compound/3288900
Set type: drug perturbation
Association: gene-drug perturbation associations by differential expression of gene following drug perturbation
Measurement: gene expression by RNA-seq

Increased expression (19):
- PFN1 (profilin 1)
- PPDPF (pancreatic progenitor cell differentiation and proliferation factor)
- TRIM56 (tripartite motif containing 56)
- RHOG (ras homolog family member G)
- PKIG (cAMP-dependent protein kinase inhibitor gamma)
- ADRM1 (ADRM1 26S proteasome ubiquitin receptor)
- RPS15 (ribosomal protein S15)
- TUBB (tubulin beta class I)
- GRINA (glutamate ionotropic receptor NMDA type subunit associated protein 1)
- MAPK12 (mitogen-activated protein kinase 12)
- POLR2I (RNA polymerase II subunit I)
- ARHGEF25 (Rho guanine nucleotide exchange factor 25)
- LGALS1 (galectin 1)
- ESYT3 (extended synaptotagmin 3)
- MLF2 (myeloid leukemia factor 2)
- RPL31 (ribosomal protein L31)
- RPL41 (ribosomal protein L41)
- ZKSCAN1 (zinc finger with KRAB and SCAN domains 1)
- COPZ1 (coat protein complex I subunit zeta 1)

Decreased expression (33):
ATP6AP1, MTURN, HAUS5, ASRGL1, C8orf88, MFF, CDS2, RPL4, SAC3D1, RPS12, CLIC4, CCDC47, MYBBP1A, EIF3L, NOL10, NR2C2AP, MRPS18A, TARDBP, PRKRA, PTGES3L-AARSD1, SMG1, TMED3, TGFB1, APMAP, SRSF2,
SLC27A5, AHCY, GXYLT1, PPM1M, FHOD1, ZNF655, SAP30L, NUP160
